Valrubicin
Homo sapiens, Enrichr library LINCS L1000 Chem Pert Consensus Sigs

Set type: genes differentially expressed after treatment with a drug or compound
Resource: https://maayanlab.cloud/sigcom-lincs/#/Download

Up-regulated or higher (243):
ABAT, ABCC5, ABCG1, ABHD4, ABLIM1, ACADVL, ACKR3, ACOT7, ADGRG2, AEN, AGA, AKR7A2, ALDH3A2, ALOX15B, ANKRA2, ANOS1, AOX1, APMAP, APOL1, AREG, ARF3, ARHGAP29, ATF3, ATF5, ATP10D,
ATP5IF1, ATRAID, BAMBI, BANK1, BAX, BCAS1, BEX3, BLCAP, BMP7, BTG2, CACNA2D2, CADM1, CALML3, CAMK2N1, CCDC90B, CCDC92, CCND3, CD40, CD9, CDH13, CDKN1A, CES1, CES2, CHST15, CLCA2,
CLEC7A, CLU, COG7, CPE, CSAD, CSF2RB, CSTA, CTBS, CTSA, CXADR, CXCL10, CXCL11, CXCL13, CXCL14, CXCL9, CYB5R1, CYFIP2, CYP26B1, DDB2, DDT, DDX3Y, DDX60, DEGS1, DENND3, DHRS2,
DLK1, DMD, DNAJA3, DNAJC12, DYNLRB1, ECM1, EEF1A2, EGR2, EIF1AY, EMX2, ENTPD1, EPHA2, ERLIN2, F2RL1, FAM162A, FAS, FBXO2, FDXR, FOSL2, FRY, FUCA1, GALE, GBP1, GBP2, GCH1,
GDF15, GNAS, GOLGA8A, GPER1, GPR87, GPX3, GSS, GSTM3, GSTT1, GZMA, HAL, HEXA, HLA-DQA1, HSPB8, IDS, IER5, IFI27, IFI44L, IFI6, IL13RA2, IL1B, IL32, INPP1, ISG15, KCNJ2,
KDM5D, KLF4, KRT13, KRT14, KRT23, KRT6A, KRT8, LAGE3, LAP3, LGALS3BP, LIMK2, LRPAP1, MAF, MAOB, MAP3K7CL, MARCKSL1, MEA1, MICALL1, MOAP1, MRPL57, MYH10, MYL6B, NID1, NINJ1, NPAS2,
NRCAM, PADI2, PBLD, PCCB, PCNA, PCYOX1L, PEG3, PHLDA3, PIEZO2, PIGT, PKIA, PLA2G4C, PLD3, PLK2, PLK3, PLXNA1, PNMA2, POLD4, PPIF, PPM1D, PSMB9, PTGER4, PTHLH, PTP4A1, QPCT,
RAD51C, RASSF2, RBP1, RCN2, REEP1, RELB, RETREG1, RFK, RLN2, RNF167, RPS27L, RPS4Y1, RSAD2, SAT1, SCG2, SCML1, SCPEP1, SDC4, SEL1L3, SELENOP, SERPINI1, SESN1, SIK1, SLC6A8, SMAD3,
SMPDL3A, SNAP25, SP110, SPATA20, SPINK2, STAMBP, STAT1, STOM, STX12, SV2A, TAP1, TCEAL1, TCIM, TGFA, THBD, TIGAR, TKTL1, TLR4, TM2D1, TMEM106C, TMEM230, TMEM45A, TNFRSF10B, TNFRSF10C, TNFRSF12A,
TOB1, TOX, TP53I3, TRIAP1, TRIM22, TSPAN3, TUFT1, UBE2A, UCP2, VAMP1, VNN1, WASHC3, WDR26, WIF1, YPEL5, ZMAT3, ZNF226, ZSWIM8

Down-regulated or lower (246):
TIAM1, SLPI, HSPD1, TAGLN, TCF4, SFRP4, TGM2, NEK2, AZGP1, TCF12, ESRP1, CDCA3, GTSE1, PAK4, S100A9, C3, ACSL1, BUB1, SP3, MEIS2, NR3C1, TLK1, CCNA2, GYPC, CEP55,
TMEM109, IL7R, ENG, CYP51A1, KIF23, TNPO3, CHPT1, BUB1B, CHD7, CRK, COL6A2, CAST, FCER1G, HMGB2, ZNF146, TYRO3, CXCL8, TCN1, GNA15, CBS, KIF14, KIF18A, SIRT3, SATB2, PODXL,
FBLN1, MYH11, PSAT1, TGFBI, MAD2L1, KPNA3, NDC1, TMC5, CNN3, MS4A3, MDFIC, SETD5, PBK, ABCE1, SRC, PHGDH, CDCA8, GABRP, ARHGEF7, JCHAIN, NOTCH3, GYG2, CYP1B1, MAP3K4, ECPAS,
OLFM4, SPC25, RSL24D1, FOXD1, UAP1, KDELR3, TPM4, BICC1, ASPM, STC1, SLC35F2, SLC1A3, MYC, CENPE, NOTCH2, HMGCS1, KIF4A, CD2AP, DLD, CCNB2, MALL, NUP50, PDGFRA, BIRC5, NDC80,
CCNB1, PIMREG, SLC7A11, CTDSP2, HSPA8, ISLR, CRISP3, TPSAB1, STK24, YWHAH, PDZK1IP1, FOLR1, HMG20B, LTF, SSRP1, ANP32B, SHLD2, GAL, ASNS, HOXB2, ELANE, LBR, PPARG, LEF1, THAP11,
AURKA, UBE2S, LYN, SPP1, AUTS2, TPX2, INSIG1, G3BP1, PARP2, NME4, APOD, CFD, HERPUD1, TPSB2, VTCN1, PRG2, TIMM9, SPON1, FASN, MMP7, AMMECR1, TXNRD1, G0S2, RTN3, MCM10,
TMEM97, HAS2, SPINK1, TOP2B, TRIP13, IPO5, TBC1D16, F3, SCD, BORA, RARRES1, UGT8, GPATCH8, IRF4, ELN, HBD, ADORA2B, CTSZ, DEPDC1, DCK, PMP22, PAK1, LSS, LOX, DLGAP5,
PCOLCE, ZBTB18, RNH1, ECT2, LMNB2, ANKRD27, MRPL12, LHFPL2, NAMPT, YES1, UPF2, BAZ1B, NMU, DLAT, DBF4, STEAP1, BIN1, TCERG1, FAM171A1, SORD, FCGR2B, FBL, GALNT3, PSRC1, BTG1,
OIP5, CBX1, GREM1, HMMR, TNC, SFRP1, CLDN3, PLK1, PDZRN3, FAP, CLDN4, TBCD, WNT5B, NDNF, MKI67, LCN2, GLS, CDC20, SLC43A3, DHCR7, ABCC4, LAMA4, FXYD5, TTK, WT1,
MMP1, EHF, SINHCAF, ANK2, FERMT2, CEP170, PYCR1, ITGA6, AMDHD2, CENPF, SMC4, PGGHG, KIF20A, TBL1XR1, PRC1, TM4SF1, CREB3L2, POLR1D, CDKN3, MRPS30, LMNB1
